# CPC019 HT29 6H-BRD-A94377914-10.0

Organism: Homo sapiens
Source: Enrichr library LINCS L1000 Chem Pert
Set type: genes differentially expressed after treatment with a drug or compound
Resource: https://clue.io/

Up-regulated or higher (99):
- AKAP1 (A-kinase anchoring protein 1)
- CD3E (CD3 epsilon subunit of T-cell receptor complex)
- C11orf71 (chromosome 11 open reading frame 71)
- PTPN12 (protein tyrosine phosphatase non-receptor type 12)
- AAK1 (AP2 associated kinase 1)
- IRS1 (insulin receptor substrate 1)
- ADH5 (alcohol dehydrogenase 5 (class III), chi polypeptide)
- EDEM3 (ER degradation enhancing alpha-mannosidase like protein 3)
- ASGR2 (asialoglycoprotein receptor 2)
- ITFG1 (integrin alpha FG-GAP repeat containing 1)
- ELK1 (ETS transcription factor ELK1)
- HSPH1 (heat shock protein family H (Hsp110) member 1)
- AMT (aminomethyltransferase)
- SDHAF3 (succinate dehydrogenase complex assembly factor 3)
- C9orf40 (chromosome 9 open reading frame 40)
- CA12 (carbonic anhydrase 12)
- RIPOR1 (RHO family interacting cell polarization regulator 1)
- CA14 (carbonic anhydrase 14)
- KIR3DL1 (killer cell immunoglobulin like receptor, three Ig domains and long cytoplasmic tail 1)
- ARHGAP11A (Rho GTPase activating protein 11A)
- BRCA2 (BRCA2 DNA repair associated)
- CADM4 (cell adhesion molecule 4)
- CCDC59 (coiled-coil domain containing 59)
- H2AX (H2A.X variant histone)
- AMZ2 (archaelysin family metallopeptidase 2)
- HERC6 (HECT and RLD domain containing E3 ubiquitin protein ligase family member 6)
- VWA7 (von Willebrand factor A domain containing 7)
- CALCRL (calcitonin receptor like receptor)
- PRCP (prolylcarboxypeptidase)
- PLPBP (pyridoxal phosphate binding protein)
- DNAH3 (dynein axonemal heavy chain 3)
- CEP68 (centrosomal protein 68)
- APIP (APAF1 interacting protein)
- NOTCH1 (notch receptor 1)
- HNRNPH2 (heterogeneous nuclear ribonucleoprotein H2)
- C6orf47 (chromosome 6 open reading frame 47)
- HLA-F-AS1 (HLA-F antisense RNA 1)
- MAP3K4 (mitogen-activated protein kinase kinase kinase 4)
- MZF1 (myeloid zinc finger 1)
- FBXL6 (F-box and leucine rich repeat protein 6)
- ATF7IP (activating transcription factor 7 interacting protein)
- CRISP1 (cysteine rich secretory protein 1)
- ENSA (endosulfine alpha)
- BIRC2 (baculoviral IAP repeat containing 2)
- ALAS1 (5'-aminolevulinate synthase 1)
- CSF2RA (colony stimulating factor 2 receptor subunit alpha)
- FAM182B (family with sequence similarity 182 member B)
- APOE (apolipoprotein E)
- CLEC4A (C-type lectin domain family 4 member A)
- CCNA2 (cyclin A2)
- CMPK1 (cytidine/uridine monophosphate kinase 1)
- IGHM (immunoglobulin heavy constant mu)
- LAMA3 (laminin subunit alpha 3)
- TEF (TEF transcription factor, PAR bZIP family member)
- CTSS (cathepsin S)
- MCOLN1 (mucolipin TRP cation channel 1)
- GAB2 (GRB2 associated binding protein 2)
- CRH (corticotropin releasing hormone)
- COCH (cochlin)
- DAG1 (dystroglycan 1)
- CDKN2A (cyclin dependent kinase inhibitor 2A)
- MAPKBP1 (mitogen-activated protein kinase binding protein 1)
- ASH1L (ASH1 like histone lysine methyltransferase)
- ARID1A (AT-rich interaction domain 1A)
- DECR2 (2,4-dienoyl-CoA reductase 2)
- FBXO24 (F-box protein 24)
- CAPN9 (calpain 9)
- ADAM20 (ADAM metallopeptidase domain 20)
- CDV3 (CDV3 homolog)
- ADAMTS2 (ADAM metallopeptidase with thrombospondin type 1 motif 2)
- DST (dystonin)
- FGF8 (fibroblast growth factor 8)
- CDS2 (CDP-diacylglycerol synthase 2)
- POGLUT2 (protein O-glucosyltransferase 2)
- DNASE1L3 (deoxyribonuclease 1L3)
- DIMT1 (DIM1 rRNA methyltransferase and ribosome maturation factor)
- CLU (clusterin)
- CD200 (CD200 molecule)
- APOC4 (apolipoprotein C4)
- APAF1 (apoptotic peptidase activating factor 1)
- NRF1 (nuclear respiratory factor 1)
- COL18A1 (collagen type XVIII alpha 1 chain)
- ARHGAP28 (Rho GTPase activating protein 28)
- ZNF586 (zinc finger protein 586)
- CACNA1D (calcium voltage-gated channel subunit alpha1 D)
- C1QL1 (complement C1q like 1)
- KYAT3 (kynurenine aminotransferase 3)
- TEDC2 (tubulin epsilon and delta complex 2)
- CEACAM3 (CEA cell adhesion molecule 3)
- ATXN2L (ataxin 2 like)
- IKBKB (inhibitor of nuclear factor kappa B kinase subunit beta)
- ARL4C (ARF like GTPase 4C)
- GZMK (granzyme K)
- ALDH1B1 (aldehyde dehydrogenase 1 family member B1)
- NAXD (NAD(P)HX dehydratase)
- ARF3 (ARF GTPase 3)
- MIA2 (MIA SH3 domain ER export factor 2)
- TAF7L (TATA-box binding protein associated factor 7 like)
- CASQ2 (calsequestrin 2)

Down-regulated or lower (40):
- ACTR5 (actin related protein 5)
- ACVR1B (activin A receptor type 1B)
- ADCY2 (adenylate cyclase 2)
- ARHGAP25 (Rho GTPase activating protein 25)
- ASGR1 (asialoglycoprotein receptor 1)
- AXIN1 (axin 1)
- BAHCC1 (BAH domain and coiled-coil containing 1)
- BEX4 (brain expressed X-linked 4)
- CDKN1C (cyclin dependent kinase inhibitor 1C)
- CEP57 (centrosomal protein 57)
- COL6A1 (collagen type VI alpha 1 chain)
- CROCC (ciliary rootlet coiled-coil, rootletin)
- CSPG5 (chondroitin sulfate proteoglycan 5)
- DMAC2L (distal membrane arm assembly component 2 like)
- DNAJC6 (DnaJ heat shock protein family (Hsp40) member C6)
- DSP (desmoplakin)
- DTNA (dystrobrevin alpha)
- ELK4 (ETS transcription factor ELK4)
- EXOSC4 (exosome component 4)
- FAM149B1 (family with sequence similarity 149 member B1)
- FAM153A (family with sequence similarity 153 member A)
- FXYD7 (FXYD domain containing ion transport regulator 7)
- HAVCR1 (hepatitis A virus cellular receptor 1)
- HFE (homeostatic iron regulator)
- HS6ST1 (heparan sulfate 6-O-sulfotransferase 1)
- JADE2 (jade family PHD finger 2)
- JMJD6 (jumonji domain containing 6, arginine demethylase and lysine hydroxylase)
- KHDC4 (KH domain containing 4, pre-mRNA splicing factor)
- MAPRE3 (microtubule associated protein RP/EB family member 3)
- NAV2 (neuron navigator 2)
- NRP2 (neuropilin 2)
- OGT (O-linked N-acetylglucosamine (GlcNAc) transferase)
- PCM1 (pericentriolar material 1)
- PCMT1 (protein-L-isoaspartate (D-aspartate) O-methyltransferase)
- PPM1H (protein phosphatase, Mg2+/Mn2+ dependent 1H)
- PSMD10 (proteasome 26S subunit, non-ATPase 10)
- RECK (reversion inducing cysteine rich protein with kazal motifs)
- RFC2 (replication factor C subunit 2)
- RFX5 (regulatory factor X5)
- RPAP1 (RNA polymerase II associated protein 1)
